# Doxepin-132 uM in DMSO-Rat-Primary rat hepatocytes-1d

Organism: Rattus norvegicus
Source: Enrichr library DrugMatrix
Set type: genes differentially expressed in rat or human cells and tissues after a compound
Resource: https://ntp.niehs.nih.gov/drugmatrix/

Up-regulated or higher (273):
A2m, Abcf1, Acd, Acsl4, Acy1, Adh1c, Adprs, Ahcy, Akt2, Alkbh3, Anapc11, Anpep, Ap1ar, Apoa5, Arfgap3, Arl8b, Armc10, Armcx3, Asns, Atad3a, Atf3, Atg101, Atp5mc1, Atp6ap2, Atp6v0b,
Atp6v1a, Atp6v1c1, Atp6v1f, Atp6v1h, B4galt1, Bri3, Bzw1, C1qbp, Canx, Carhsp1, Casp4, Casp7, Cc2d1b, Ccdc86, Ccng1, Cd44, Cd63, Cdkn1a, Chac1, Chchd3, Chchd4, Chmp5, Ciao2b, Cisd1, Cisd3,
Clta, Cmss1, Cnih4, Cnn3, Cnppd1, Commd6, Commd8, Cops4, Cox5a, Cox6a2, Cstb, Ctsd, Ctsf, Ctsl, Cuta, Cyp51, Degs1, Dennd5a, Dgat2, Dnajb9, Dnajc3, Dnase2b, Dohh, Dot1l, Dpm2,
Dpp7, Dsp, Dynll2, Eef1b2, Eif2s1, Eif4e2, Eif4ebp1, Eif5, Enc1, Erlin1, Esam, Etf1, Exosc5, Fads1, Fads3, Fam76a, Fasn, Fbxo6, Fkbp11, Fkbp1a, Fth1, Gadd45a, Gar1, Gars1, Gdf15,
Gem, Glmp, Glod5, Golga4, Gpnmb, Grhpr, Grn, Gspt1, Gstp1, Gtpbp2, Hbp1, Hbs1l, Herpud1, Hip1r, Hspa5, Hspa8, Hspb8, Iars1, Idi1, Ifrd1, Ifrd2, Impact, Isg20l1, Itpa, Jtb,
Kcna2, Klf4, Lamtor1, Lamtor3, Larp4b, Lars1, Lcn2, Ldha, Lgals3, Lmbrd1, LOC100912041, LOC690109, Lsm5, Ltv1, Maml3, Manba, Manf, Map2k1, Mapk6, Mgmt, Mknk1, Mrpl53, Mrps18b, Msmo1, Mthfd2,
Mvd, Myadm, Nifk, Nlgn2, Nme2, Npc2, Npm1, Ntmt1, Nupr1, Osbp, Oser1, P2ry2, Pacc1, Pcbp1, Pdcd6, Pdrg1, Pelo, Pgrmc2, Pitpnb, Pitrm1, Plekhb2, Plin3, Plpp5, Pmm2, Pmvk,
Pnpla2, Pole4, Polr2g, Popdc2, Ppm1a, Ppp1r15a, Psat1, Psma6, Psmd6, Psph, Ptpn11, Pum3, Rab21, Rab5if, Rad23b, Ran, Rbis, RGD1563521, RGD1565157, Rheb, Rnasek, Rnf185, Rnh1, Rpl12, Rpl29,
Rps10, Rps11, Rps17, Rps20, Rps3a, Rufy1, Samm50, Sars1, Sat2, Sc5d, Sdf2l1, Sec22b, Secisbp2l, Sephs2, Serp1, Serpina3c, Sft2d2, Sgta, Shmt2, Skap2, Slc17a5, Slc35f5, Slc38a2, Slc39a10, Slc3a2,
Slc7a1, Smim7, Spns1, Sptlc1, Ssx2ip, Stk10, Stk38, Stmn1, Stx4, Sub1, Sypl1, Tars1, Tceal8, Tecpr1, Tfam, Tfrc, Timm10, Timm13, Timm8a1, Tmbim6, Tmem147, Tmem254, Tmem256, Tmem38b, Tnfrsf12a,
Tollip, Tprg1l, Trir, Txndc12, Uap1l1, Ube2b, Ube2g2, Ubxn6, Uso1, Vac14, Vdac2, Vegfb, Vps11, Vps29, Wars1, Wbp2, Wdr12, Xylb, Yae1, Yars1, Ybx3, Zfp598, Zwint

Down-regulated or lower (327):
Slc25a3, F5, Slc40a1, Atp5mf, Plbd2, Lsr, Sult1a1, Mpc1, Cd302, Maob, Pmpca, Tpt1, Tram1, Aldh3a2, Spp2, Psmb9, Id3, Nedd8, Baat, Cyb5a, Pah, Ndufa5, Prdx4, Wbp1l, Gsta2,
Itih3, Ptcd3, Sqor, Mpnd, Nipsnap3a, Proc, Rnls, Pnp, Mgst1, Txn1, St3gal6, Tes, Gstt3, Prelid1, Naxe, Hsd17b6, Psme1, Tgm2, Ostf1, Lrpap1, C1qc, Ugp2, Rpl39, Rps6, Prdx2,
Pnrc1, Wfdc2, Ndufb7, Jun, Mtarc2, Sod2, Uqcrh, RGD1564906, Rpl32, Tubb4b, Tst, Fetub, Psme2, Rps15, Ddx6, Fabp7, Vkorc1, Dnpep, Acaa2, Bnip3l, Copz1, Tspan3, Sec11a, Apcs, Cdh1,
Rnase4, Abcb6, Cr1l, Cavin3, Stmp1, Nipsnap1, Psma1, Pgam1, Gypc, Sert1, Clcc1, Eif3g, Bach1, Cav1, Alad, Tbca, Cldn3, Ube2l6, Acadl, Gnb1, Tagln2, Vtn, Pdlim1, Apoa2, Sdhb,
Cpne3, Irf1, Apoe, Prdx1, Ilk, Ndufb11, Vps9d1, Acta1, Dynll1, Ppfibp1, Flna, Churc1, Atp5f1c, Sptbn1, Ca3, Cyp2c6, Copb2, Rpl6, Gldc, Azgp1, Swi5, Trak2, Serpina10, Ptpn21, Cyp2e1,
Psmb10, C3, Cxcl11, Ugt2b15, Avpr1a, Mgat1, Rarres2, Tmem205, Cryab, Ldhal1, Egln3, Stard10, Gamt, Mxd4, Ak3, Orm1, Puf60, Apoc1, Slc22a18, Tmem176a, Ppdpf, Depp1, Clu, Sox4, Psmb3,
Irf7, Snx3, Cxxc5, Gbe1, Mal2, Dhrs1, Bmp1, Dusp3, Cyp1a2, Abcb11, Tcp1, Ndufaf8, Rbbp7, Nme3, Ctnnal1, Egln1, Vim, Pkp2, Fgb, Psmc2, Hp, C1h11orf58, Auh, F10, C4bpb,
Dars1, Cxcl16, Kdelr1, Serpinb9, Lcat, Stap2, Mrfap1, Pgk1, Rida, Cxcl9, Selenow, Gc, Slc22a1, LOC120101643, Selenbp1, Nedd4, Pkdcc, Rhoc, Hrg, Mrps16, LOC100125365, Reln, S100a16, Net1, Vmp1,
Nit1, Acadvl, Alcam, Gda, Calm2, Gclm, Cyp3a18, Akr1a1, Ephx1, C1qb, Psmd2, Pon1, Slc16a3, Gstm1, Gsta3, Serpina3n, Mrpl17, C1qa, Ccl6, Anp32a, Col18a1, Adtrp, Rps19, Pgrmc1, Slc4a4, Dio3,
Trap1, Cyp2c22, Zfp36l1, Lurap1l, Emc3, Apoa1, P4ha2, Isyna1, Rab17, Cp, Mrpl18, Btbd2, Cideb, Ugdh, Ptgr1, Tagln, Palm2akap2, Atp5pb, Ebpl, Havcr1, Sparc, Serpina3m, Anapc5, Arhgap8, Selenop,
Cd74, Fam162a, Enpep, Eci3, Mif, Rab11a, Ndufb8, Tm4sf4, Agrn, Pigr, Atp5f1a, Itih4, Pdlim5, LOC685548, Plaat3, Hikeshi, Rpl10, Decr1, Khk, Map2k5, Pyroxd2, Adm, Dstn, Rnpep, Cxcl1,
Tyrobp, Pdk1, Ubl3, HSD3B, Selenof, Dus1l, Cnp, Arf4, Atp5po, Hadh, Gclc, C4bpa, Itm2c, Cpb2, RT1-Da, Akr7a3, Nfe2l2, Atp5mc2, Hnrnpa1, Iftap, Sorbs2, Psma4, Hmgn3, Csrp1, Srd5a1,
Sh3bgr, Serping1, Slc39a4, Atp5f1d, Cox7b, Snw1, Tmem223, Urah, Arl6ip5, Tmem50a, Cidea, Hmox1, Sod1, Rbp1, Fam3a, Hsbp1, Calm3, Glul, Dpp4, Cfi, Tubb5, Bcap31, C9, UGT1A6, LOC100910973,
Stradb
